CPC012 A375 6H-BRD-K05562558-10.0
Homo sapiens, Enrichr library LINCS L1000 Chem Pert

Set type: genes differentially expressed after treatment with a drug or compound
Resource: https://clue.io/

Up-regulated or higher (54):
DYNC1LI2, SSTR3, SIKE1, MAPRE3, GAPDH, CENPN, NR0B2, CD81, SASH3, PLXDC1, CLN3, TAFAZZIN, ERGIC3, CDHR1, CRY2, KAZN, PMPCA, HLF, DICER1, ABCA1, BNC2, ATP6V0E1, SYNGR3, CASKIN2, CACYBP,
CRTC3, ERLIN1, AKAP13, RFPL2, HLTF, AMZ2, PLXNA1, LIMCH1, PODXL, CACFD1, AKT3, PLP1, HNF4A, ALDOB, SLC22A1, EP300, NR0B1, NUDT7, GNRHR, ITGB3, SPPL2B, IGHM, APOE, AKR1C3, SQLE,
PTK2B, RPL18, RFX1, ANKRD12

Down-regulated or lower (11):
ARHGAP33, ASGR1, CDC14A, CLEC7A, CTBP2, DAXX, EIF5A, GM2A, HTR3A, RAB3GAP2, TUBB6
